# LHX1 ABLATION MOUSE GSE4230 CREEDSID GENE 776 UP

Organism: Mus musculus (genes given as human orthologs)
Source: ChEA3 benchmark signatures
Content: genes that go up after a single transcription factor is knocked out, knocked down or overexpressed (GEO study)

Genes (161):
ACTB, AKAP12, ALDH1A2, ALDH1A3, ANP32B, ARHGDIA, B2M, CAPN6, CCND2, CD24, CDH11, CDKN1C, CFH, CIC, CITED1, CLDN11, CLDN4, CLDN7, CNN2, COL16A1, COL1A1, COL1A2, COL3A1, COL6A3, CPNE1,
CRISP1, CRYM, CTNNB1, CTXN1, DDAH2, DTX3, EEF1G, EID1, EIF3F, ERO1A, FAT4, FBN2, FLNA, FLRT2, FN1, FSCN1, FUS, FXYD4, GAS1, GRB10, GSDMC, H1-10, H19, H2AZ1, H3-3B,
HMGB1, HNRNPA0, HNRNPU, HOXC10, HSP90AB1, ID3, ID4, IFITM2, IGF2, IGFBP4, ISLR, JUND, KCTD12, KDM2B, KIF26B, LAPTM4A, LGALS1, LSP1, LTBP4, MACROH2A1, MAL2, MARCKS, MARCKSL1, MDK, MED18,
MEST, MFAP2, MFAP4, MMP2, MRPL20, MYL9, MYLK, NEDD4, NPM1, NR2F1, NREP, OAZ1, OLFML3, PABPC1, PABPN1, PBX1, PCDHGA10, PDCD4, PDGFRA, PENK, PFN1, PHLDA1, PKM, PLAGL1, PLET1,
POSTN, PPP2R1A, PTMA, PTN, PXDN, RAC1, RBP1, RPL10, RPL13, RPL18A, RPL19, RPL28, RPL32, RPL4, RPL6, RPL7, RPL7A, RPL8, RPLP0, RPLP2, RPRM, RPS15, RPS23, RPS26, RPS28,
RPS5, RPS8, S100A11, SELENOP, SELENOW, SERPINE2, SESN3, SET, SFPQ, SFRP2, SIX2, SNAI2, SNIP1, SPARC, SPARCL1, SPOCK2, SPRR2F, SRSF5, STMN1, TCF21, TGFBI, TMEM98, TMSB10, TMSB4X, TRIL,
TRIM28, TSC22D1, TTYH3, TUBA1B, U2AF2, UBA52, UNCX, WNT4, WSB1, YBX3, ZFP36L1
